# CPC012 MCF7 6H-ossk 645668-10.0

Organism: Homo sapiens
Source: Enrichr library LINCS L1000 Chem Pert
Set type: genes differentially expressed after treatment with a drug or compound
Resource: https://clue.io/

Up-regulated or higher (23):
AASS AKIRIN2-AS1 AKR1A1 ALDH3A1 CALCRL CAPN10 CDHR1 CDX1 DICER1 DPF2 EDEM3 ERLIN1 ITCH ITGA2 LARP1 LOXL1 NPAS2 PLEKHH3 PTK2B SYNGR3 TCF12 TJAP1 TMEM258

Down-regulated or lower (3):
- NOSIP (nitric oxide synthase interacting protein)
- GOLGB1 (golgin B1)
- F11R (F11 receptor)
